Set: CPC019 A549 6H-BRD-K17953061-10.0
Species: Homo sapiens
Database: Enrichr library LINCS L1000 Chem Pert
Set type: genes differentially expressed after treatment with a drug or compound
Resource: https://clue.io/

Up-regulated or higher (136):
- ABI2 (abl interactor 2)
- ADRA1A (adrenoceptor alpha 1A)
- AGPAT5 (1-acylglycerol-3-phosphate O-acyltransferase 5)
- ATN1 (atrophin 1)
- ATP6V0A1 (ATPase H+ transporting V0 subunit a1)
- B9D1 (B9 domain containing 1)
- C5 (complement C5)
- CAD (carbamoyl-phosphate synthetase 2, aspartate transcarbamylase, and dihydroorotase)
- CASQ2 (calsequestrin 2)
- CBLL1 (Cbl proto-oncogene like 1)
- CCKBR (cholecystokinin B receptor)
- CCND1 (cyclin D1)
- CD4 (CD4 molecule)
- CDK10 (cyclin dependent kinase 10)
- CDO1 (cysteine dioxygenase type 1)
- CEP104 (centrosomal protein 104)
- CLCNKB (chloride voltage-gated channel Kb)
- CNOT8 (CCR4-NOT transcription complex subunit 8)
- COCH (cochlin)
- COLGALT2 (collagen beta(1-O)galactosyltransferase 2)
- COX7C (cytochrome c oxidase subunit 7C)
- CPA2 (carboxypeptidase A2)
- CPSF7 (cleavage and polyadenylation specific factor 7)
- CTBP2 (C-terminal binding protein 2)
- DHX38 (DEAH-box helicase 38)
- DPF2 (double PHD fingers 2)
- DPT (dermatopontin)
- DTNA (dystrobrevin alpha)
- DYNC1LI2 (dynein cytoplasmic 1 light intermediate chain 2)
- ELF5 (E74 like ETS transcription factor 5)
- EPS15 (epidermal growth factor receptor pathway substrate 15)
- ERG28 (ergosterol biosynthesis 28 homolog)
- EXT1 (exostosin glycosyltransferase 1)
- FERMT2 (FERM domain containing kindlin 2)
- FKBP1A (FKBP prolyl isomerase 1A)
- GABBR2 (gamma-aminobutyric acid type B receptor subunit 2)
- GABRA6 (gamma-aminobutyric acid type A receptor subunit alpha6)
- GRK6 (G protein-coupled receptor kinase 6)
- GUF1 (GTP binding elongation factor GUF1)
- HAVCR1 (hepatitis A virus cellular receptor 1)
- HIC2 (HIC ZBTB transcriptional repressor 2)
- HNRNPA3 (heterogeneous nuclear ribonucleoprotein A3)
- HSPA1L (heat shock protein family A (Hsp70) member 1 like)
- HSPG2 (heparan sulfate proteoglycan 2)
- HTR3A (5-hydroxytryptamine receptor 3A)
- HUS1 (HUS1 checkpoint clamp component)
- IER3IP1 (immediate early response 3 interacting protein 1)
- IFI44L (interferon induced protein 44 like)
- IFNGR1 (interferon gamma receptor 1)
- IFT81 (intraflagellar transport 81)
- IGF1R (insulin like growth factor 1 receptor)
- IGF2R (insulin like growth factor 2 receptor)
- IGFALS (insulin like growth factor binding protein acid labile subunit)
- IGKC (immunoglobulin kappa constant)
- IL17RC (interleukin 17 receptor C)
- IL22RA1 (interleukin 22 receptor subunit alpha 1)
- INHBE (inhibin subunit beta E)
- IQGAP1 (IQ motif containing GTPase activating protein 1)
- IRF5 (interferon regulatory factor 5)
- ITGA2B (integrin subunit alpha 2b)
- JUN (Jun proto-oncogene, AP-1 transcription factor subunit)
- KCNJ5 (potassium inwardly rectifying channel subfamily J member 5)
- KCNMA1 (potassium calcium-activated channel subfamily M alpha 1)
- KDM4A (lysine demethylase 4A)
- KIF15 (kinesin family member 15)
- KIF22 (kinesin family member 22)
- KNG1 (kininogen 1)
- KRT16 (keratin 16)
- L1CAM (L1 cell adhesion molecule)
- LETM1 (leucine zipper and EF-hand containing transmembrane protein 1)
- LILRB3 (leukocyte immunoglobulin like receptor B3)
- LMO4 (LIM domain only 4)
- LOC100508797
- LOC145678
- LPCAT4 (lysophosphatidylcholine acyltransferase 4)
- MAP2K2 (mitogen-activated protein kinase kinase 2)
- MBNL1 (muscleblind like splicing regulator 1)
- MEIS3P1 (Meis homeobox 3 pseudogene 1)
- MSX1 (msh homeobox 1)
- MT1G (metallothionein 1G)
- MTMR7 (myotubularin related protein 7)
- NBR1 (NBR1 autophagy cargo receptor)
- NCR3 (natural cytotoxicity triggering receptor 3)
- NEU2 (neuraminidase 2)
- NFIB (nuclear factor I B)
- NOTCH2 (notch receptor 2)
- NPHS1 (NPHS1 adhesion molecule, nephrin)
- NPHS2 (NPHS2 stomatin family member, podocin)
- NR2E3 (nuclear receptor subfamily 2 group E member 3)
- NR4A3 (nuclear receptor subfamily 4 group A member 3)
- NRP1 (neuropilin 1)
- NRXN2 (neurexin 2)
- NSG1 (neuronal vesicle trafficking associated 1)
- PATJ (PATJ crumbs cell polarity complex component)
- PDE4DIP (phosphodiesterase 4D interacting protein)
- PHC1 (polyhomeotic homolog 1)
- PLXNB2 (plexin B2)
- PPFIBP1 (PPFIB scaffold protein 1)
- PPFIBP2 (PPFIB scaffold protein 2)
- PPIA (peptidylprolyl isomerase A)
- PPP1R7 (protein phosphatase 1 regulatory subunit 7)
- PRDM2 (PR/SET domain 2)
- PRKCI (protein kinase C iota)
- PRNP (prion protein (Kanno blood group))
- PRPH (peripherin)
- PRPSAP2 (phosphoribosyl pyrophosphate synthetase associated protein 2)
- PRR14 (proline rich 14)
- PTMA (prothymosin alpha)
- PVALB (parvalbumin)
- PVR (PVR cell adhesion molecule)
- PWP1 (PWP1 homolog, endonuclein)
- RASA1 (RAS p21 protein activator 1)
- RTN3 (reticulon 3)
- SEC63 (SEC63 protein translocation regulator)
- SHTN1 (shootin 1)
- ST8SIA3 (ST8 alpha-N-acetyl-neuraminide alpha-2,8-sialyltransferase 3)
- SYNRG (synergin gamma)
- TAF5 (TATA-box binding protein associated factor 5)
- TALDO1 (transaldolase 1)
- TANC2 (tetratricopeptide repeat, ankyrin repeat and coiled-coil containing 2)
- TBXA2R (thromboxane A2 receptor)
- TCF12 (transcription factor 12)
- TCF3 (transcription factor 3)
- TG (thyroglobulin)
- TGFBR2 (transforming growth factor beta receptor 2)
- UCP3 (uncoupling protein 3)
- ULK2 (unc-51 like autophagy activating kinase 2)
- WNT7A (Wnt family member 7A)
- XK (X-linked Kx blood group antigen, Kell and VPS13A binding protein)
- YIPF1 (Yip1 domain family member 1)
- ZKSCAN4 (zinc finger with KRAB and SCAN domains 4)
- ZNF10 (zinc finger protein 10)
- ZNF821 (zinc finger protein 821)
- ZNRF4 (zinc and ring finger 4)
- ZP2 (zona pellucida glycoprotein 2)
- ZRSR2 (zinc finger CCCH-type, RNA binding motif and serine/arginine rich 2)

Down-regulated or lower (126):
ABLIM1, ADH5, AKT3, ALOX5AP, ALX3, AMACR, AMDHD2, ANKRD12, AP4E1, APOC4, APPBP2, ARAP2, ARHGAP25, ARID5B, ART1, ASGR2, ASMT, ATP2B1, AURKA, B3GALT1, BCAT2, BCL11A, BHLHE40, BIN1, BNC2,
BRCA2, BTC, BTG3, C11orf71, CACNA1I, CACNB1, CALM1, CALML5, CASKIN2, CASP3, CCHCR1, CCL18, CCL19, CCL5, CCND3, CD47, CD81, CDHR1, CEP83, CHD3, CHD7, CHMP6, CHRNA6, CIB2, CLEC1B,
CLN3, COL10A1, COL8A1, COL9A2, COPS8, CYP4B1, DAXX, DHRS2, DNAJC4, DPYD, DSCR4, DSG2, DSP, EGFR, EHMT1, EIF4E2, ELK4, EP300, ERLIN1, ESRRA, ESS2, EXOC3, F11R, FAM149B1, FASTKD2,
FDFT1, FGFR2, FKBP14, FKBP4, GABRA4, GATA3, GFER, GOLGB1, GRK5, GTSE1, HAMP, HEBP1, HEG1, HLA-DRA, HLF, HLTF, HROB, HSPH1, HTR3B, ICAM1, IGL, JMJD6, KLHL21, LINC01558, LYRM1,
MELK, METRN, MISP, NALF2, NMT1, NOSIP, PHGDH, PSMC6, PSMD2, PSPH, PTK2B, PVRIG, QTMAN, RAC2, RAI14, SCARB1, SH3BP5, SHB, SIRT5, SMNDC1, SQOR, STAT5B, TFDP1, TIMP2, USP14,
ZNF586
